BRD-K36737713_AG 957_VCAP_24.0_h_10.0_um
Homo sapiens, Harmonizome dataset LINCS L1000 CMAP Signatures of Differentially Expressed Genes for Small Molecules

Set type: small molecule perturbation
Association: gene-small molecule associations by differential expression of gene following small molecule perturbation
Measurement: gene expression by L1000 assay

Increased expression (52):
- 1060P11.3
- ABCA8 (ATP binding cassette subfamily A member 8)
- ABCC5 (ATP binding cassette subfamily C member 5)
- ADM (adrenomedullin)
- AHCYL2 (adenosylhomocysteinase like 2)
- AKR1B10 (aldo-keto reductase family 1 member B10)
- AKR1C1 (aldo-keto reductase family 1 member C1)
- AKR1C2 (aldo-keto reductase family 1 member C2)
- AKR1C3 (aldo-keto reductase family 1 member C3)
- ALDOA (aldolase, fructose-bisphosphate A)
- ARPC1B (actin related protein 2/3 complex subunit 1B)
- BAALC (BAALC binder of MAP3K1 and KLF4)
- BTG1 (BTG anti-proliferation factor 1)
- CBR1 (carbonyl reductase 1)
- CBR3 (carbonyl reductase 3)
- CEMIP2 (cell migration inducing hyaluronidase 2)
- COMP (cartilage oligomeric matrix protein)
- CTSD (cathepsin D)
- CYP1B1 (cytochrome P450 family 1 subfamily B member 1)
- DSP (desmoplakin)
- ENPP1 (ectonucleotide pyrophosphatase/phosphodiesterase 1)
- FNDC3B (fibronectin type III domain containing 3B)
- FOXO3 (forkhead box O3)
- FOXO4 (forkhead box O4)
- GLA (galactosidase alpha)
- GPX7 (glutathione peroxidase 7)
- HMOX1 (heme oxygenase 1)
- HOXA1 (homeobox A1)
- HSD17B2 (hydroxysteroid 17-beta dehydrogenase 2)
- IGFBP6 (insulin like growth factor binding protein 6)
- ISG20 (interferon stimulated exonuclease gene 20)
- MALL (mal, T cell differentiation protein like)
- MCL1 (MCL1 apoptosis regulator, BCL2 family member)
- MIR22HG (MIR22 host gene)
- MLLT11 (MLLT11 transcription factor 7 cofactor)
- MSX1 (msh homeobox 1)
- MT1M (metallothionein 1M)
- NQO1 (NAD(P)H quinone dehydrogenase 1)
- PIR (pirin)
- PLIN2 (perilipin 2)
- POLD4 (DNA polymerase delta 4, accessory subunit)
- PROM1 (prominin 1)
- PRTN3 (proteinase 3)
- RIT1 (Ras like without CAAX 1)
- RTN4 (reticulon 4)
- SCGB2A2 (secretoglobin family 2A member 2)
- SQSTM1 (sequestosome 1)
- TENT5A (terminal nucleotidyltransferase 5A)
- TWF2 (twinfilin actin binding protein 2)
- UCHL1 (ubiquitin C-terminal hydrolase L1)
- UGDH (UDP-glucose 6-dehydrogenase)
- WSB1 (WD repeat and SOCS box containing 1)

Decreased expression (55):
AHCY AKAP1 AKR7A2 C3 CCL20 CTPS1 CXCL9 DES DLK1 DUT EBP EIF5A FABP6 FBL FJX1 FOLH1 GUCY1A1 H2AC25 HSPD1 IMPDH2 KCTD12 LDHB LDLR LGR5 MCAM
MCM2 MOAP1 MYC NAP1L1 NCAPD3 NPM1 NPY NT5DC2 PLA1A POLR2I PTGER4 RGS10 RGS5 RPIA RPL22 RRS1 RUVBL1 SINHCAF SKP2 SORD SPRY1 SRSF7 ST7 TARBP1 TBC1D9
TFAM TIMM9 TOMM20 VIM ZFAND1
